# Androgen Imtppe Jj 450 GSE115395 4

Organism: Homo sapiens
Source: Enrichr library RNAseq Automatic GEO Signatures Human
Set type: genes differentially expressed between conditions of a GEO RNA-seq study

Up-regulated or higher (250):
AARS1, ABHD2, ABHD4, ACBD3, ACTG1, ACVR1B, AEN, AIG1, AKAP8L, ALDH1A3, ANKH, ANKHD1, ANP32B, AP2B1, APMAP, ARHGAP44, ARHGAP6, ARHGEF2, ARL4C, ASNS, ATF3, ATF4, ATF7, B2M, B4GALT1,
BCL6, BEX4, BHLHE40, BRI3, BTG1, BTG2, BTG3, C19orf48P, C9orf72, CAPN5, CBX4, CCNG1, CCPG1, CD55, CDK6, CDKN1A, CDKN1B, CEBPG, CHST3, CIART, CIPC, CIZ1, CLDN12, CLGN, CLIC4,
CLK1, CLK4, CNBP, COL16A1, CPNE1, CREBRF, CRY2, CSNK1A1, CUL7, CYSTM1, DEGS1, DNAJB9, DUSP4, EDA, EEIG1, EFNA1, EFNA5, EIF1, EIF4A2, ELF3, ELOVL5, ELOVL7, EML2, ENC1, ENDOD1,
ERN1, ERRFI1, ESRP1, ESYT1, FAM174B, FAM43A, FAS, FBXL5, FERMT2, FKBP14, FKBP5, FTH1, GAB2, GADD45A, GDF15, GLUD1, GLYATL2, GOLGA4, GPNMB, GSN, GTF2IRD1, GTPBP1, GTPBP2, H1-0, H1-2,
HEBP2, HECA, HERC5, HERPUD1, HNRNPC, HPGD, IDH1, IER5, IFFO2, IGBP1, IL6R, IQGAP2, IRF2BP2, IRS2, ISCU, KCMF1, KCNMA1, KLF4, KLF9, KLHL28, KLK2, KLK3, LAMC1, LARP6, LATS2,
LCP1, LIMCH1, LPAR3, LRIG1, LRRFIP2, LYSMD1, MAPK6, MBOAT2, MEF2D, MICALL1, MKNK2, MOCOS, MSL1, MTHFD2, NAMPT, NDEL1, NEU1, NFE2L1, NFKBIA, NIBAN1, NKX3-1, NPC2, NR1D1, NR1D2, NUPR1,
OCRL, OPTN, OSER1, OSGIN2, OTULIN, OTULINL, PACS1, PACSIN2, PCCA, PCDH1, PCGF5, PCK2, PHF1, PHF21A, PIM1, PMAIP1, PPP1R3B, PPP3CC, PRKAB2, PRKCA, PSMD8, PTP4A1, PTPN9, PTPRM, PYGB,
R3HDM2, RAB3B, RASSF3, RBCK1, RBM24, RNF169, RNF187, RNF19B, RNF41, RORC, RP11-61N20.3, RPS12, RRAGD, RSRC2, RUFY3, SARS1, SAT1, SEC24D, SEL1L3, SFT2D3, SIAH1, SIPA1L2, SLC25A25, SLC25A33, SLC25A36,
SLC25A37, SLC3A2, SLC43A1, SLC45A3, SLC7A8, SMAD9, SNHG32, SP1, SRSF4, ST6GALNAC1, STK17B, STK39, STYXL2, SYNE3, TACC2, TAF5, TBC1D1, TBX3, TCEA1, TGFBR3, TLCD2, TMED4, TMEM167B, TMPRSS2, TNFRSF10B,
TPD52L1, TPM4, TRIB3, TRIM13, TRIP10, TRPM8, TSKU, TTC39B, TUBE1, TUFT1, UBE2E2, VAT1, VEGFA, WASF2, WSB2, XPOT, YOD1, YPEL2, YPEL5, ZBTB10, ZBTB16, ZFAND1, ZFP36L1, ZNF25, ZNF532

Down-regulated or lower (249):
AC097374.2, ACKR3, ACP3, ADAMTS1, ALDH1B1, ALG1, ANAPC7, ARHGEF10, ARRDC4, ASF1B, ATL3, ATOSA, ATP11A, ATP1B1, B3GALT6, BARD1, BCHE, BCLAF1, BRCA1, BRI3BP, C1orf116, C1orf74, CALD1, CCDC125, CCND1,
CCNE2, CCNF, CDC6, CDC7, CENPO, CEP78, CHTF8, CLSPN, COA7, COBL, COL5A2, CPSF6, CPT2, CREB3L4, CSMD1, CSTF3, CYREN, DCAF6, DCTPP1, DDC, DDX18, DDX5, DGCR8, DHFR, DHFR2,
DHX29, DHX36, DHX9, DKC1, DNAJA1, DNAJC11, DOLK, DSEL, DUXAP9, ENO1, EPHA7, EPOP, FADD, FAM111B, FAM13A, FAM13B, FANCI, FASTKD1, FASTKD5, FBXO9, FEN1, FERRY3, FIGNL1, FTSJ3, FUBP1,
FUS, FZD3, GABRB3, GASK1B, GDPGP1, GMNN, GOLGA1, GRB10, GTF2H2C, GTF2I, GTF3C1, GUSBP1, HACL1, HEATR3, HELLS, HMGN2P46, HNRNPAB, HNRNPM, HNRNPU, HPS6, HSPH1, IL1RN, IMP3, INKA2, IQCE,
KIAA0930, KLHL1, KNOP1, LCMT2, LDHA, LINC00680, LMNB1, LRRC31, LRRN1, MANEA, MAPK1IP1L, MARVELD2, MAST4, MAX, MBTD1, MCM10, MCM2, MCM3, MCM4, MCM5, MCM6, MCM7, MCM8, MED17, MIPEP,
MRPS17, MYC, NAIP, NAPEPLD, NAT10, NBPF19, NCBP1, NCOA5, NDST1, NDUFAF4, NEMP1, NETO1, NIPAL1, NOL6, NOP2, NOP56, NOP58, NRIP1, NSL1, NSUN2, NT5DC2, OPRK1, OTUD6B, PAFAH1B1, PCGF3,
PCNA, PDCD11, PEG3, PIGM, PIGW, PIK3R1, PIK3R3, PKM, PLCB4, PLK2, PMM2, POLA2, POLR1A, POLR1C, POLR1G, POLR3H, PPID, PPIF, PPIL1, PPP1R10, PPP6R3, PRKD1, PRMT6, PRMT9, PSME3,
PUS7L, QTRT2, RBL1, RBM10, RBM12, RBM4B, RCAN3, RDH10, RELCH, RFWD3, RIMKLA, RLN1, RP11-1023L17.1, RP11-1081M5.3, RP11-124L9.2, RRP15, RRS1, RTL6, RUVBL1, SCFD2, SF1, SFPQ, SH3BP5L, SLC22A10, SLC25A13,
SLC35B4, SLC37A3, SLC38A9, SLC44A1, SLC4A4, SLITRK3, SMARCAD1, SPTLC3, SRSF6, SRSF7, STEAP1, STEAP2, STK38, STXBP5L, TARS3, TFRC, THNSL1, TICRR, TIMM21, TLL1, TM2D2, TMEM138, TMEM181, TMEM184C, TNFRSF19,
TRA2A, TRA2B, TRPS1, TTPAL, TUBA1A, TUBA4A, TUBB4B, UGT2B15, UGT2B17, UTP20, WDHD1, WDR77, ZBED1, ZC3H4, ZNF107, ZNF252P, ZNF302, ZNF37A, ZNF480, ZNF512B, ZNF544, ZNF551, ZNF736, ZWINT

Study: GSE115395
